Organism: Homo sapiens
Source: Harmonizome dataset CMAP Signatures of Differentially Expressed Genes for Small Molecules
Set type: small molecule perturbation
Association: gene-small molecule associations by differential expression of gene following small molecule perturbation
Measurement: gene expression by microarray

Increased expression (100):
ABHD2, ADGRL3, AFDN, AKAP8L, APLP2, ARID4B, ATP1B1, B3GALT4, BCL2L1, BUB1, CBX6, CCL4, CCP110, CDC25C, CLEC11A, CSF3R, CUX1, DAB2, DBT, DEPDC1, DEPDC5, DGCR11, DGKE, DHRS7, EML3,
ENAH, ENOSF1, ENTPD7, ERN2, ESR2, ESRRA, EXO5, FHL1, FMO5, FPGS, FUBP1, GABPB1-IT1, GALK1, GALNT10, GIPR, GLRX3, GPSM3, H3C2, HAMP, HGF, HMGB3, IL11, INO80B, KDM7A, KLHL22,
MAP3K1, MICAL3, MIR22HG, MPZL1, MR1, MRTFA, MT1E, MT1F, MT1G, MT1H, MT1HL1, MT1M, MT1X, MT2A, NDE1, NMT2, OTUB1, PACC1, PGBD5, PLEKHF1, RASGRP2, RCAN1, RECQL5, RPS2, RPS28,
SCYL2, SDHB, SERPINB13, SFI1, SIGIRR, SLC29A3, SLC30A1, SMAD3, SNTB1, SOCS2, SPHK2, STARD5, SVEP1, SZT2, THBS3, TLN2, TRAIP, TTLL4, TTLL7, WAPL, XRCC6, ZC3H7B, ZNF41, ZNF609, ZNF79

Decreased expression (99):
PIPOX, ACP3, GTF2IRD1, C5, STX11, AMT, GPR27, DNAH17, LZTS3, TMBIM1, DUSP2, ENO2, ERAP2, CST3, C1orf159, BAK1, CD82, TPM3, LRP5, DUSP8, TBC1D17, KLRG1, GNG11, UPP1, YJU2B,
H1-4, RHBDF2, PFKFB4, HAUS6, FOSB, RHOB, CHML, GRAMD1B, DDN, JMJD4, DYRK3, YY2, HP, STAP1, KLHL27, CES3, ALPK1, KIF13B, ZNF222, NFE2L3, MCTP2, SUV39H2, HYAL3, RPAP1, ZNF506,
PROS1, BTF3P12, ZNF552, NCALD, DNMBP, PARG, LINC00597, MVD, GDAP1, PLSCR4, GABRB2, DENND5B, ZNF254, ADM, MYO19, CRYBB2P1, DNAJA4, IRS1, CD69, TRIM25, ACOX2, ARID3B, CISH, NKX3-2, RUSC2,
TUBB2A, MX1, CIAO3, ID3, ALS2CL, H2AC14, INF2, CCL27, SPATA20, LOC729164, SCAMP5, TSPAN5, RPL26, PDLIM1, SH3GL1, FBXO31, MAP6D1, UBE2NL, MMP2, TUBA3C, OLR1, PALS1, DOCK4, BNC2

Gene list: betulin-2952
